Organism: Homo sapiens
Source: Harmonizome dataset LINCS L1000 CMAP Chemical Perturbation Consensus Signatures
Set type: small molecule perturbation
Association: gene-small molecule associations by differential expression of gene following small molecule perturbation
Measurement: gene expression by L1000 assay

Increased expression (188):
RAB3GAP1, TUG1, GAA, YLPM1, PRRC2C, GOSR1, APP, SFPQ, PTPRZ1, SYNE2, CDH2, TPR, EP300, CD4, PIM1, HS2ST1, HNRNPA2B1, KCTD3, C6orf62, CCDC93, EFNA1, COL9A2, LRP1, ATP9B, ZNF146,
GOLPH3, CD36, NR5A2, PER2, INHBE, TGOLN2, TTC19, STAG1, COL9A1, ARID5B, NBR1, LAMP1, HNRNPU, SEZ6L, OPRPN, ZC3H11A, SF3A1, YY1AP1, CILK1, ST3GAL1, ENPP2, PRKAR1A, SECISBP2L, PAFAH1B1, EXT1,
NPPB, GOLGB1, COL5A3, GRB14, LTB4R, CCL23, HIVEP1, ASTN1, CDON, AHI1, SLTM, GARS1, RNF24, ENOSF1, WWOX, DDX17, KLF10, MYO9A, MMP20, HNRNPR, RASSF2, SDC3, ANGPT2, PACSIN2, NES,
PHACTR2, TADA2A, TPP1, PRKD1, SEZ6L2, TRIB1, PIWIL2, MROH7, QSOX1, BCL3, NOVA1, ADCY1, MAGEA1, LIMS1, HNRNPM, DENND5B, KLF11, CCDC47, RAB5A, NUP50, SLC20A1, FAM168B, KDR, NCOA1, TNXB,
PCSK5, ARIH1, GREM2, NHLRC2, TMEM39A, BCL2L13, ENAH, B4GALT4, ADGRL1, KAT2B, TRA2B, MRTFA, ZNF654, DHX15, CTDNEP1, ATXN7L3B, CASC3, ATG3, YTHDC2, INSM1, PLOD2, GCC2, DENND2A, WLS, PDGFD,
VCL, HNRNPH1, ZNF667, SOCS3, PLCXD1, SRSF5, NDFIP1, LRRC36, CNTN1, PTBP1, RORB, LRP4, SOX5, TCP10L3, NDRG1, PLAGL1, TAB2, GATA4, NLGN4X, NARS1, RAB7A, NAP1L2, ZZEF1, ERP29, PGRMC2,
ZNF268, MMP16, GTPBP2, QTRT2, PTBP2, BCLAF1, UBE3A, PPARGC1A, ST8SIA1, SLC6A2, ADAMTS9, ITGA7, LTN1, POLR2A, CAMSAP2, ATP2B1, MEX3C, MAT2A, EIF4G2, CAV2, AACS, ACSL1, GPR132, MAGEA11, SEC14L1P1,
DPYSL3, DYRK1A, H2BC11, KCNK3, NCOR1, KDM6A, OXSR1, PANK2, SMC1A, RO60, PLA2G1B, ATP8B3, NLGN3

Decreased expression (231):
CBR1, ANAPC15, CD48, GATA2, BCS1L, P2RX5, ST6GALNAC2, ASMTL, KIT, NDUFA3, LY86, NDUFA7, ATP5MC1, LYN, SNRPD2, TIMM10, PAX8, C8orf44, GM2A, LPAR3, HSP90B2P, RTP4, RSAD2, C19orf53, ITGB5,
IFIT3, RUVBL2, CYBA, APOBEC3G, CYP27A1, OAS2, STK25, MRPL57, TRIM48, ELOB, CEACAM6, RPL29, IFIT1, MRPL44, EPHA4, IFI44L, RPL35, LINC00623, COPS8, NQO1, SMU1, MED18, HERC6, BDH1, CEACAM5,
IFIT5, IFT88, STOML2, POLE3, RTF2, NT5C3A, TMEM209, GADD45GIP1, NDUFB3, SMIM8, XAF1, DEF8, NQO2, STK16, CRLF1, LDAF1, POLR2L, IFIH1, TRMT112, TDRD3, CACNA2D2, ATP5PO, NDUFB8, ARL6IP5, MFF,
SUGCT, NOP10, MS4A1, CDH3, GATA3, SS18L2, PLN, HSPA14, COMMD9, STX1A, FKBP1B, SLIRP, PPP1R7, SEMA3F, GPR65, ICAM3, KLF5, PSME1, PSMA7, COPS2, IFI44, ADCY9, NDUFB7, IGBP1, CTSS,
ATP5MG, SAMD9, BCL11A, NELFCD, DDX60, BANK1, CD1C, HINT1, CUTC, MRPL22, MXRA7, PMS2P5, GTF3A, ARHGEF5, SP100, SNRNP25, SSR3, JAM3, CD79B, RIGI, LAMTOR2, MCF2L, PDE4DIP, CYP2J2, PHB1,
NTHL1, PHYHIP, RFC3, DFFA, ENTPD1, DCAKD, GUCY1A1, UQCC1, HACD3, FUZ, TMEM242, POLR1D, HMGB1, NDUFS8, RPS14P3, EDF1, C2CD2, FLAD1, ZNF576, MRPL48, HLA-A, NDUFA8, AKAP5, SP110, ZMAT4,
VPS11, RAE1, DDN, CDKL2, GPER1, KIR3DL3, CCNB1IP1, CORO1A, ATG7, UQCRH, PRIM2, GID8, SNRPF, CIAO1, TMEM126B, ZNF195, RAB38, OR7C2, SLC44A4, CRYL1, SCNM1, ZNRD2, LSM12, GSTP1, CD74,
PRSS23, IFITM1, LIN7B, ESRP2, TFAM, CYB5R4, ZNF277, FCER1A, EIF3I, LONRF3, TXN, MCTP2, PAFAH1B2, IFIT2, HTR1E, HPGDS, MSH2, CACNG3, FBXL2, TRIM13, RIMBP2, ZNF536, RPL35A, RNF185, FEV,
COPS7B, MRPL17, AAK1, SLC6A12, APOC2, HEY1, RNF115, GEMIN6, MIPEP, NUBP2, OAS1, TMLHE, CUEDC2, ATG12, SLC6A15, NHP2, ACP6, UCHL1, ABCB6, RCN2, OASL, IKZF2, CXCR6, PSMB9, RPL36,
SYNDIG1, NDUFB1, ASPN, RBBP5, PAM16, CCL20

Gene list: BRD-K47030799
